Organism: Rattus norvegicus
Source: Enrichr library Drug Perturbations from GEO 2014
Set type: genes differentially expressed after treatment with a drug or compound
Resource: http://www.ncbi.nlm.nih.gov/geo/

Up-regulated or higher (87):
- Tusc3 (tumor suppressor candidate 3)
- AA892765
- Crem (cAMP responsive element modulator)
- Alcam (activated leukocyte cell adhesion molecule)
- Fmnl2 (formin-like 2)
- Clu (clusterin)
- Arf3 (ARF GTPase 3)
- Gprasp1 (G protein-coupled receptor associated sorting protein 1)
- BE097926
- Hmgn1 (high mobility group nucleosome binding domain 1)
- Egr1 (early growth response 1)
- Nsg1 (neuronal vesicle trafficking associated 1)
- Lhb (luteinizing hormone subunit beta)
- Gprasp2 (G protein-coupled receptor associated sorting protein 2)
- Psme2 (proteasome activator subunit 2)
- Dlk1 (delta like non-canonical Notch ligand 1)
- Pfdn5 (prefoldin subunit 5)
- Epcam (epithelial cell adhesion molecule)
- Fshb (follicle stimulating hormone subunit beta)
- Eif1 (eukaryotic translation initiation factor 1)
- Prkar1a (protein kinase cAMP-dependent type I regulatory subunit alpha)
- Aldh1a1 (aldehyde dehydrogenase 1 family, member A1)
- BE102340
- Pnma8b (PNMA family member 8B)
- Zfr (zinc finger RNA binding protein)
- Sub1 (SUB1 regulator of transcription)
- Wdr6 (WD repeat domain 6)
- Serpini1 (serpin family I member 1)
- Six6 (SIX homeobox 6)
- AI031032
- Igfbp5 (insulin-like growth factor binding protein 5)
- Sri (sorcin)
- Rtn1 (reticulon 1)
- Rps16 (ribosomal protein S16)
- Clstn1 (calsyntenin 1)
- Pcsk1n (proprotein convertase subtilisin/kexin type 1 inhibitor)
- Erap1 (endoplasmic reticulum aminopeptidase 1)
- AI411907
- Psme1 (proteasome activator subunit 1)
- BG673169
- AW524891
- AI176231
- Hbb-bt (hemoglobin, beta adult t chain)
- Nnat (neuronatin)
- Hba-a2 (hemoglobin alpha, adult chain 2)
- Clcn3 (Cl-/H+ antiporter 3)
- Caly (calcyon neuron-specific vesicular protein)
- BE328961
- Trim35 (tripartite motif-containing 35)
- Dcn (decorin)
- mt-Nd2 (NADH dehydrogenase 2, mitochondrial)
- Sorl1 (sortilin related receptor 1)
- Ddx3x (DEAD-box helicase 3, X-linked)
- Snx2 (sorting nexin 2)
- Hnrnph1 (heterogeneous nuclear ribonucleoprotein H1)
- Ugp2 (UDP-glucose pyrophosphorylase 2)
- H3f3b (H3.3 histone B)
- Prl (prolactin)
- Vsnl1 (visinin-like 1)
- Cdo1 (cysteine dioxygenase type 1)
- Skp1 (S-phase kinase-associated protein 1)
- Txnip (thioredoxin interacting protein)
- Mbnl2 (muscleblind-like splicing regulator 2)
- Gnas (GNAS complex locus)
- Ppp1cc (protein phosphatase 1 catalytic subunit gamma)
- mt-Co2 (cytochrome c oxidase II, mitochondrial)
- Tmx4 (thioredoxin-related transmembrane protein 4)
- Ywhah (tyrosine 3-monooxygenase/tryptophan 5-monooxygenase activation protein, eta)
- Neo1 (neogenin 1)
- Klhl9 (kelch-like family member 9)
- Chga (chromogranin A)
- Zdhhc20 (zDHHC palmitoyltransferase 20)
- Cetn2 (centrin 2)
- Rab3b (RAB3B, member RAS oncogene family)
- Hbbl1 (hemoglobin subunit beta like 1)
- Atp5mk (ATP synthase membrane subunit K)
- Twsg1 (twisted gastrulation BMP signaling modulator 1)
- Actg1 (actin, gamma 1)
- AI171655
- Stmn1 (stathmin 1)
- Ctnnb1 (catenin beta 1)
- Kif1a (kinesin family member 1A)
- Dpysl2 (dihydropyrimidinase-like 2)
- 1392013_AT
- AA963228
- Ddx5 (DEAD-box helicase 5)
- Pou1f1 (POU class 1 homeobox 1)

Down-regulated or lower (97):
- Serp1 (stress-associated endoplasmic reticulum protein 1)
- Maged1 (MAGE family member D1)
- Krtcap2 (keratinocyte associated protein 2)
- Ostc (oligosaccharyltransferase complex non-catalytic subunit)
- Plod3 (procollagen-lysine, 2-oxoglutarate 5-dioxygenase 3)
- LOC363306
- Mt3 (metallothionein 3)
- Rps26 (ribosomal protein S26)
- Npm1 (nucleophosmin 1)
- Rpl39l1 (ribosomal protein L39 like 1)
- P3h4 (prolyl 3-hydroxylase family member 4)
- Chpf (chondroitin polymerizing factor)
- Mif (macrophage migration inhibitory factor)
- Ccng1 (cyclin G1)
- Vkorc1 (vitamin K epoxide reductase complex, subunit 1)
- Dhrs7 (dehydrogenase/reductase 7)
- AA800719
- Cdc50a (cell division cycle 50 P4-ATPase accessory subunit A)
- P4hb (prolyl 4-hydroxylase subunit beta)
- Rps3a (ribosomal protein S3a)
- Gabarap (GABA type A receptor-associated protein)
- Serf2 (small EDRK-rich factor 2)
- Klk1 (kallikrein 1)
- Nedd4 (NEDD4 E3 ubiquitin protein ligase)
- Rheb (Ras homolog, mTORC1 binding)
- AI137898
- Reep5 (receptor accessory protein 5)
- Ssr3 (signal sequence receptor subunit 3)
- Pycr1 (pyrroline-5-carboxylate reductase 1)
- Cmas (cytidine monophosphate N-acetylneuraminic acid synthetase)
- Tmem248 (transmembrane protein 248)
- Atp1b3 (ATPase Na+/K+ transporting subunit beta 3)
- LOC501091
- Sdf4 (stromal cell derived factor 4)
- Ndufa1 (NADH:ubiquinone oxidoreductase subunit A1)
- Tram1 (translocation associated membrane protein 1)
- Rpl21 (ribosomal protein L21)
- Creb3l1 (cAMP responsive element binding protein 3-like 1)
- Rnasek (ribonuclease K)
- Rcn3 (reticulocalbin 3)
- Cd63 (Cd63 molecule)
- Arl1 (ARF like GTPase 1)
- Fkbp11 (FKBP prolyl isomerase 11)
- Tmem258 (transmembrane protein 258)
- Nppc (natriuretic peptide C)
- Atp5mc1 (ATP synthase membrane subunit c locus 1)
- Rps21 (ribosomal protein S21)
- Sar1a (secretion associated, Ras related GTPase 1A)
- Cnpy2 (canopy FGF signaling regulator 2)
- App (amyloid beta precursor protein)
- Ndufb11 (NADH:ubiquinone oxidoreductase subunit B11)
- Nme2 (NME/NM23 nucleoside diphosphate kinase 2)
- Rcn1 (reticulocalbin 1)
- Gpx4 (glutathione peroxidase 4)
- Kdelr2 (KDEL endoplasmic reticulum protein retention receptor 2)
- Tmed3 (transmembrane p24 trafficking protein 3)
- B2m (beta-2 microglobulin)
- Rpsa (ribosomal protein SA)
- Nop56 (NOP56 ribonucleoprotein)
- Erlec1 (endoplasmic reticulum lectin 1)
- Tmed2 (transmembrane p24 trafficking protein 2)
- Rpl19 (ribosomal protein L19)
- Kdelr3 (KDEL endoplasmic reticulum protein retention receptor 3)
- Tspan13 (tetraspanin 13)
- Cox4i1 (cytochrome c oxidase subunit 4i1)
- Rpl29 (ribosomal protein L29)
- S100g (S100 calcium binding protein G)
- Rpl22 (ribosomal protein L22)
- Rps2 (ribosomal protein S2)
- Atf4 (activating transcription factor 4)
- Rab3d (RAB3D, member RAS oncogene family)
- Rps28 (ribosomal protein S28)
- Rpl24 (ribosomal protein L24)
- Nucb2 (nucleobindin 2)
- Olfml3 (olfactomedin-like 3)
- Ssr4 (signal sequence receptor subunit 4)
- Cgref1 (cell growth regulator with EF hand domain 1)
- Dap (death-associated protein)
- Mt1a (metallothionein 1a)
- Ftl1 (ferritin light chain 1)
- Nop10 (NOP10 ribonucleoprotein)
- Tent5a (terminal nucleotidyltransferase 5A)
- Tmed9 (transmembrane p24 trafficking protein 9)
- Hba-a3 (hemoglobin alpha, adult chain 3)
- Pabpc1 (poly(A) binding protein, cytoplasmic 1)
- Ssr2 (signal sequence receptor subunit 2)
- Rpl14 (ribosomal protein L14)
- Olfm1 (olfactomedin 1)
- Rps13 (ribosomal protein S13)
- Plp2 (proteolipid protein 2)
- Emb (embigin)
- Rpl6 (ribosomal protein L6)
- Sec13 (SEC13, nuclear pore and COPII component)
- Ikbip (IKBKB interacting protein)
- Hdlbp (high density lipoprotein binding protein)
- Rplp0 (ribosomal protein lateral stalk subunit P0)
- Gas5 (growth arrest specific 5)

Set: diethylstilbestrol rattus norvegicus gpl1355 aci gds2913 chdir
Study: GDS2913
